GSE213588 9 V 5 TRAMETINIB HUMAN
Homo sapiens, Enrichr library RummaGEO DrugPerturbations 2025

Study: GSE213588
Set type: genes differentially expressed after treatment with a drug or compound
Resource: https://rummageo.com/

Up-regulated or higher (777):
ZNF419, WDPCP, SLC45A2, VSTM2B, RASGRF2, STARD5, CAPN3, SLC16A2, CSAD, NEK9, ZNF671, THBS3, ARHGAP4, ARHGAP31, NBAS, USP40, EPB41L3, PDZRN3, DNASE1, ANKMY2, CD40, SCPEP1, RETSAT, HELZ2, CTNNB1,
IBSP, F7, SNPH, PLEKHG3, STAG3, UQCRC2, IFFO1, PLEKHM2, LMTK1, RGS1, FAM114A2, SPECC1, MAPK8IP2, OLFM1, MFGE8, SAP30L, OSBPL9, PRRX2, GPNMB, GSC, TTLL3, ARHGAP33, IRF8, TEKTIP1, RAB33A,
RPS6KA2, ACCS, AP1G2, NHSL3, INTS4, PLCG1, CPM, CORO2B, DUSP22, RAB6B, RAB38, TTYH2, GRID1, ITLN2, ERMARD, ABCD4, TMEM260, LPIN3, PBX4, SDCBP, NEK3, MAN2B2, TARS3, MYO1D, APOBEC3G,
CYP2U1, PKNOX1, ECM1, KRT17, RAB27A, RAB44, CLCN6, HSF4, KAZN, HECTD3, SFXN3, ZNF502, NUP210, FTO, ARHGEF10L, SMPDL3A, TBC1D16, CBLN3, ELFN1, ORAI3, TRIM4, MYOC, GMIP, PRICKLE1, L3MBTL1,
VIPAS39, TAOK3, EFHC1, PLA1A, PTTG1IP, DNAJC25, NEMF, SCIN, TOP3B, LITAF, GSTM2, KIF1A, SMG6, TMEM185A, ARAP1, SLC40A1, TCF7L1, OSBPL2, C1S, RAP1GAP, WASHC2A, ATP6V0A1, ZDHHC7, PIK3R3, GTF2IRD2B,
PGAP1, GALNT14, ADGRG1, AEBP1, PNKD, AP1S2, PRG2, FARP2, C1D, GM2A, SLC38A7, SPIDR, GALNT12, NRBP2, EGLN3, TWIST2, VILL, LXN, GPRASP2, JMJD7-PLA2G4B, ASPG, ZNF383, KCTD19, ACSS2, DPP4,
RCAN2, PARD6G, PKD1L1, MFSD11, RMDN1, IVNS1ABP, DHX9, CPAMD8, C6orf89, RSF1, NDFIP1, NPIPB11, INTS3, ALDH1A1, PDE9A, RGS20, SIM2, EFCAB6, ARMC9, PROK2, SNCA, BRD2, PLK2, C12orf56, IQCN,
TMEM59, TFAP2B, OBSCN, PIGV, RIMKLB, LRRC37A2, MCOLN3, MGRN1, MAP6, WIPI1, MTFR1L, ACAD11, CDC16, METTL22, DIPK1B, PLXNB2, RRAGC, CHSY3, ITPKB, ATG2A, GRAMD4, RBM14-RBM4, ZDHHC11B, LMO2, PABPC1L,
H2BC21, CCNG1, CATSPERD, INPP5B, TMEM117, OTX1, SH3BP5, TRPM4, SLC9A1, ZDHHC22, RNF170, PNRC1, MAST3, TBCK, CCNL2, TRO, ARRB1, SCYL3, SLC9A8, KDM2A, SPMIP4, PCSK4, PPCS, SH3TC1, ANO2,
MATN2, BBS5, TNS2, ECHDC2, NINL, MYH10, MYH7B, LMF1, COL15A1, INPPL1, BARX1, CACFD1, A2M, DNAJC18, TBC1D2B, SMG7, SLC25A29, NUDT9, EIF4A2, THBD, MAP1LC3C, MAP2K5, ENTREP1, MRAS, BTBD10,
BEX4, CEP95, CCDC7, ADAMTS10, RRAGD, KCNAB2, CLCNKA, PRMT9, B4GALT4, RBM4B, SLC66A3, UBFD1, APH1B, TRIM6-TRIM34, FMOD, SLC16A5, PIGG, ABCC10, NPR1, PPFIBP2, NDUFA10, STAT6, CORO6, ZNF274, TMC6,
CDH19, GSTA1, STXBP1, CPT1A, RILPL1, UAP1L1, DCAF6, SLC4A3, SLC6A17, ARMCX1, BBS4, FOXL2, C19orf12, ANO4, VEGFD, IFT81, COX18, ATP6V1B2, MLANA, FBXL2, P2RX7, RABGAP1L, SZT2, TFEB, SLC16A4,
PANK4, FBXO32, CCDC30, SETDB2, FKBP15, STX7, IFT172, GOLGA2, ETNK2, BACE2, NPIPB5, ATOSB, TP53INP2, TNFRSF14, HOXB3, MIMS2, USP35, SLC2A11, CTSH, ZDHHC24, PSEN1, MAJIN, EZH1, HNRNPLL, POFUT2,
BMP7, MATR3, CPNE1, LYRM9, MORC1, HOXD9, ELMOD3, MEGF8, CLIP3, MMP12, ZFYVE1, FMO4, TNS1, TYR, RFTN2, DENND1C, TESK2, MAN2A2, ZNF268, SEPHS2, ZNF766, TSPAN7, RHOQ, PDE4DIP, EFL1,
CNNM2, PTPRM, PITPNM3, EMB, RGS12, DSTYK, SLC1A4, ATP9B, LIMK2, PNMA3, PRELP, MYH3, OSTF1, TMCC2, ARHGEF18, CRYZL1, IL16, RSRC2, PXDN, KLHDC1, GABBR1, TANGO2, UMODL1, CLCNKB, TECPR2,
CDH15, HPGD, GPRASP1, PCDHB16, ZNF333, NRIP3, BAHCC1, POU2AF3, SLC44A2, ARRDC3, GALM, BFAR, RBPMS, MICAL1, SEMA4G, LINGO1, TIMP2, MMEL1, MYLIP, CCDC8, BBS1, TBX2, TM7SF3, SLC2A10, CCDC146,
CCR6, CADPS, KIAA1614, SLC38A6, CTSV, OPLAH, ATP2A3, PTK7, ACOT11, MRI1, CACNA1F, NYNRIN, ZNF185, SPATA18, DIS3L2, EOMES, BMF, GRAMD2B, NISCH, ZNF266, ATP8B2, ITLN1, PCP2, SRGAP2, WDR81,
CHD6, TMEM94, TEP1, PIR, WASHC2C, ARHGEF17, PRAME, SCD, HOGA1, GOLGA1, TMEM215, FYCO1, ZNF845, CHFR, KCTD21, PLA2G6, THNSL2, MS4A14, SLC38A1, SETDB1, MKNK1, SETD4, CUL9, FAM241B, SLC7A6OS,
PYGL, CPXM2, SOX13, CA5B, ADCY2, RASGEF1A, LINGO3, COLEC11, IRX1, NBPF11, MYOZ2, KCTD7, RAB17, PACS1, KANK3, TAF7, BBS2, DPEP3, HPS1, GATA4, PRKN, NATD1, ARMCX2, GPX8, CRBN,
SNAI2, IL17RA, EHHADH, PPM1K, ASAH1, SLC9B1, H2BC4, ACSF2, PITX2, GABARAPL1, PLEKHB2, HEYL, RFTN1, ALPL, CACNB1, NAGK, ASAP3, RGS4, KDM5D, YBX2, ABI1, OGA, ZNF91, SDSL, DGKQ,
CCDC191, TMOD1, PTPRU, SLC4A5, DENND2B, DCAF5, TMEM86A, ANKMY1, RNF14, MNMIP1, RAD9A, SULT4A1, CCDC149, PAQR8, PDK2, RANBP10, SLC38A8, PAX3, SPATA22, SIN3B, CHKA, LZTS1, NVL, TMEM179, SPI1,
AZIN2, CAND2, TUBGCP6, MCF2L, PRIMA1, C1orf21, ZNF132, DUSP19, GNPDA1, PGBD5, NT5C2, HMGXB3, ENGASE, UGT2B7, WHAMM, GIPR, DHX29, SH3BGRL, GPM6B, MRPL44, SKAP2, ZNF773, PXMP2, TUBG2, MTHFR,
STK36, DUSP3, MROH1, PIP5K1B, CUL7, ZZEF1, CXorf38, TULP3, LTO1, KATNIP, ARMCX3, GPR137B, MREG, BECN1, BASP1, OFD1, SGK1, MDFI, MYO9B, HSPB2, TFAP2A, DHDDS, APBB3, MYOZ1, PCDHGC3,
LGI3, TUBB4A, STAT2, SLC12A7, PRKD1, HDAC11, HPS4, HHAT, ERCC5, LAMA5, IDH1, NBPF3, RAB7A, CABLES1, WDFY1, CBR4, LRRC32, C4A, ABHD4, GADD45A, YPEL5, AKAP17A, PXMP4, FAXDC2, FDFT1,
XG, SOX4, IL17D, SIRPA, BCL2L13, ANXA4, COL11A2, GCNT2, PTK6, MXI1, CCDC171, NARS2, MEGF6, P2RY2, RBM3, JAK3, GAREM2, BAALC, FAM53B, GPR27, KRTAP11-1, NPRL2, XPNPEP3, PARP3, HERC5,
CHD3, TDRD7, GIPC3, CRB1, MAP3K3, RBM39, METTL9, SLC27A3, WDR91, H2BC5, CYTH3, SORBS1, EFR3B, FCHSD1, GYG2, PRXL2A, DNAJA4, MRRF, SUGCT, ST6GALNAC2, FAM149A, HACD1, PLEKHO2, TM2D1, RRAGB,
CYBC1, MLYCD, BEST1, MARCKS, BPHL, WDR55, TXNDC11, CARD14, PLP1, PIP4P2, ST3GAL6, ID2, FLYWCH1, NFATC4, IP6K3, EPHA10, ZSWIM8, MITF, ADGRA2, CLTCL1, BOK, TTC23, SH2D4B, SLC26A11, CA8,
ZNF888, PIP4K2A, TYK2, FLCN, TPCN2, ERMAP, PHACTR1, HSPA2, GLUL, MPP3, CDPF1, ACACB, VPS35L, TNS3, SLC44A3, PROS1, SMIM10L2B, MTA3, PCDHGB5, DERA, KLC4, VLDLR, KCNN2, MYO7A, RBM5,
RNF122, BCAS3, NEURL4, SLC18B1, ANKRD23, TAMM41, GPHRA, SIRT5, SCUBE2, HRH2, USP48, TSC22D3, HBP1, SETD9, FBXO38, TSPYL2, SRSF6, SELENBP1, EMP1, SSH3, CCL18, CEP89, KCTD18, SORT1, CYP39A1,
PODN, GPR161, ZNF761, GPRC5B, YPEL3, SYCE1, MCEE, LGALS3, ATP7B, CALCOCO1, ZNF227, ACAN, GGA2, CDHR1, PPP1R21, SLC7A8, MLPH, GABRA5, PLXNB3, HADHB, TMEM140, NPIPB13, GDPD5, XPC, KIF26A,
TM6SF1, ZNF335, ARMH3, PARP6, NPLOC4, MAPK8IP3, H2AC6, AP1S3, AK9, SLC25A23, TSGA10, TTC38, OGDHL, VPS53, DNAI4, VPS11, PLXNB1, QPCT, LRRC3, C1orf115, CEP63, TLE1, EPOR, LPAR2, SGSH,
DOCK6, ZNF276

Down-regulated or lower (1832):
AATF, ABCB1, ABCB4, ABCC3, ABCE1, ABCF2, ABCF2-H2BK1, ABTB2, ACLY, ACOD1, ACOX2, ACSS1, ACTL6A, ACTN1, ACTN4, ACTR3B, ADAMTS1, ADAMTS15, ADAMTSL1, ADAP1, ADCY7, ADCY8, ADGRE5, ADISSP, ADNP2,
ADO, ADORA1, ADORA2B, ADRA1B, ADSL, AFAP1, AFTPH, AGK, AGPAT5, AHR, AIMP2, AK1, AK2, AK4, AKAP1, AKIRIN2, AKR1B1, ALDH18A1, ALDH3A2, ALKBH2, ALYREF, AMMECR1, ANAPC5, ANAPC7, ANGPTL2,
ANKLE1, ANKRD13B, ANKRD40, ANKRD52, ANLN, ANP32A, ANTXR2, ANXA1, ANXA2, ANXA7, API5, APIP, APMAP, APOBEC3B, APP, ARCN1, ARF3, ARHGAP11A, ARHGAP18, ARHGAP19, ARHGAP22, ARHGAP29, ARHGEF39, ARL4C, ARMC6,
ARPC5, ARSI, ARSJ, ARSL, ASB13, ASF1B, ASIC1, ASPH, ATAD2, ATAD5, ATL2, ATL3, ATN1, ATP1B1, ATP5F1B, ATP5MC1, ATP5MC2, ATP5MF, ATP5PB, AURKA, AURKB, AVEN, AXL, B3GNT5, B4GALNT3,
B4GALNT4, B4GALT1, B4GALT2, BAG2, BAG3, BAIAP2L2, BANF1, BATF3, BAZ1A, BAZ1B, BCAR1, BCAS2, BCAT1, BCCIP, BCL2, BCL7B, BCL9L, BIN1, BIN3, BIRC5, BLM, BLTP2, BMAL2, BMS1, BNIP1,
BNIP3, BOLA2-SMG1P6, BOLA3, BOP1, BRCA1, BRI3BP, BRIP1, BRIX1, BUB1, BUB1B, BUB3, BUD13, BUD23, BZW2, C11orf98, C12orf75, C17orf75, C1QBP, C2CD2L, C3orf52, C9orf40, CACNA2D3, CACYBP, CADM1, CALM2,
CALU, CAMK1D, CAMKK1, CAPN15, CAPRIN1, CAPZA1, CARD10, CARM1, CASP3, CATSPER1, CAV1, CAVIN1, CBX2, CBX3, CBX5, CBX6, CCAR2, CCDC125, CCDC181, CCDC47, CCDC6, CCDC74A, CCDC77, CCDC9B, CCN2,
CCNA2, CCNB1, CCNB2, CCND1, CCND3, CCNJL, CCT2, CCT3, CCT4, CCT5, CCT6A, CCT7, CCT8, CCZ1B, CD151, CD55, CD58, CD59, CD74, CD9, CDC123, CDC20, CDC25A, CDC25B, CDC42EP1,
CDC42EP3, CDC45, CDC6, CDCA2, CDCA3, CDCA4, CDCA5, CDCA7, CDCA7L, CDH13, CDH2, CDH24, CDHR3, CDK1, CDK14, CDK2AP1, CDON, CDR2L, CDYL, CEBPB, CEBPG, CEBPZ, CELF1, CELSR3, CEMIP2,
CENPA, CENPB, CENPE, CENPF, CENPH, CENPM, CENPN, CENPO, CENPQ, CENPU, CENPW, CEP41, CEP55, CEP72, CEP78, CEP85, CERS2, CFAP298, CGREF1, CHAF1A, CHAF1B, CHAMP1, CHCHD2, CHCHD3, CHD1L,
CHEK1, CHEK2, CHN1, CHPF2, CHPT1, CHRAC1, CHRM3, CHRNA5, CHST1, CHST11, CHST2, CHST3, CHSY1, CIAO1, CIDEB, CIITA, CISD1, CISD2, CISD3, CKAP2, CKAP2L, CKAP4, CKAP5, CKB, CKLF,
CKS1B, CKS2, CLCF1, CLDN4, CLMP, CLPB, CLPTM1L, CLSPN, CMSS1, CMTM7, CMTM8, CNBP, CNKSR3, CNN2, CNN3, CNOT12, CNOT2, CNOT9, CNPY2, COA1, COA4, COA6, COA7, COL11A1, COL12A1,
COL4A2, COL5A1, COL7A1, COL8A1, COLEC12, COLGALT1, COPB1, COPB2, COPRS, COPS6, COQ3, COTL1, CPNE7, CPSF4, CREB5, CRISPLD2, CRKL, CRLF3, CRLS1, CS, CSDE1, CSE1L, CSF1, CSNK1E, CSNK2A2,
CSRNP1, CSRP2, CSTF2, CSTF3, CTDSPL, CTNNAL1, CTPS1, CTSC, CTXN1, CUEDC1, CUL1, CWC27, CXCR6, CYB561, CYB5R2, CYCS, CYP26B1, CYP27C1, CYRIB, DARS1, DARS2, DAZAP2, DBF4, DBNDD1, DCAF1,
DCAF12, DCAF13, DCBLD1, DCBLD2, DCLRE1B, DCTPP1, DCUN1D5, DDB1, DDIT4, DDX1, DDX10, DDX11, DDX18, DDX20, DDX47, DDX54, DDX56, DEAF1, DEK, DENR, DEPDC1B, DESI2, DFFA, DGCR8, DGKZ,
DHFR, DHRS11, DHTKD1, DHX30, DHX32, DHX34, DHX37, DIAPH1, DIAPH3, DISP1, DKC1, DKK3, DLAT, DLGAP5, DLX1, DLX2, DLX5, DNAAF5, DNAH5, DNAJB11, DNAJB6, DNAJC14, DNAJC22, DNAJC5, DNAJC9,
DNM1, DNMT1, DNPEP, DNTTIP2, DOLPP1, DOT1L, DPAGT1, DPEP2, DPY19L1, DPY30, DPYD, DPYSL3, DRAP1, DSCC1, DSN1, DSTN, DTL, DTX3L, DTYMK, DUS4L-BCAP29, DUSP14, DUSP2, DUSP5, DUSP6, DUSP7,
DUSP8, DUT, DYNC2I2, DYNLL2, DYNLT1, E2F1, E2F5, E2F6, E2F7, EBF1, EBF4, EBPL, ECE1, ECHDC1, ECT2, EEF1AKMT4, EEF1E1, EEF2KMT, EFNB2, EGFR, EHBP1L1, EHD2, EI24, EID1, EIF1AX,
EIF2A, EIF2AK4, EIF2B3, EIF2S1, EIF2S3, EIF3B, EIF3E, EIF3J, EIF3M, EIF4G1, EIF4H, EIF5AL1, ELAVL1, ELF4, ELFN2, ELOC, ELOVL5, ELOVL6, EMC1, EME1, EMG1, EML1, EN2, ENG, ENO1,
ENTR1, EPB41L2, EPHA2, EPHB2, EPHB4, EPOP, EPS8L2, ERCC6L, ERH, ERI1, ERLIN1, ERRFI1, ESCO2, ESD, ESM1, ESPL1, ESYT1, ETF1, ETS2, ETV4, ETV5, ETV6, EWSR1, EXO1, EXOSC2,
EXOSC3, EXOSC6, EXOSC8, EXT1, EXT2, EZH2, EZR, F12, F2RL1, FABP7, FAF1, FAIM, FAM107B, FAM110A, FAM111B, FAM171A1, FAM20C, FAM216A, FAM3C, FAM78B, FAM81A, FANCA, FANCD2, FANCF, FANCG,
FANCI, FARSB, FBXL14, FBXO45, FDXACB1, FEN1, FERMT3, FGF13, FGFRL1, FHL2, FIGNL1, FJX1, FKBP11, FKBP1A, FKBP3, FKBP4, FKBP5, FLNB, FMNL3, FOSL1, FOXC1, FOXC2, FOXD2, FOXM1, FRMD4A,
FRMD5, FRMD8, FSTL3, FTSJ1, FUBP1, FUCA2, FURIN, FXN, FZD2, G3BP1, GANAB, GAPDH, GAR1, GART, GAS2L1, GATA6, GBP1, GCNT1, GCSH, GDF11, GDI2, GDNF, GEMIN4, GFAP, GFPT2,
GGCT, GINM1, GINS1, GINS2, GINS3, GINS4, GLB1L2, GLIS2, GLIS3, GLO1, GLRX3, GMDS, GMEB2, GMNN, GMPPB, GMPS, GNA12, GNAI3, GNAO1, GNB1, GNB3, GNB5, GNE, GNG11, GNG4,
GNL2, GNL3, GNL3L, GNPNAT1, GOLM1, GOLM2, GOT2, GPAT2, GPAT3, GPATCH4, GPC6, GPD1L, GPN3, GPR176, GPR3, GPRC5A, GPSM2, GRB2, GRID1, GRWD1, GSPT1, GSR, GSTM1, GTF2E2, GTF3A,
GTPBP4, GXYLT2, H2AX, H2AZ2, H3-3B, HAT1, HAUS1, HAUS8, HCN2, HDAC2, HDAC7, HDGF, HELLS, HHEX, HIVEP3, HLA-B, HLA-DPA1, HLA-DRA, HLA-DRB3, HMBS, HMGA1, HMGA2, HMGB1, HMGB2, HMGB3,
HMGN1, HMGN2, HMGXB4, HMMR, HNRNPA0, HNRNPA1, HNRNPA2B1, HNRNPA3, HNRNPAB, HNRNPC, HNRNPD, HNRNPF, HNRNPK, HNRNPR, HNRNPU, HNRNPUL1, HOOK2, HOXB9, HOXC10, HOXC11, HOXC13, HOXC8, HOXC9, HOXD4, HPCAL1,
HPDL, HPRT1, HPSE, HRNR, HSF2, HSP90AB1, HSP90B1, HSPA14, HSPA4, HSPA4L, HSPA5, HSPA9, HSPD1, HTATIP2, HTATSF1, HYAL2, HYOU1, HYPK, ICMT, ID1, IER3, IFFO2, IFI16, IFI44, IFITM3,
IFNGR2, IFRD2, IFT56, IGF2BP2, IGFBP6, IKBIP, IL11, IL27RA, IL31RA, IL7, ILF2, ILF3, IMMT, IMP4, IMPA2, IMPDH1, IMPDH2, INAFM2, INTS7, IPO4, IPO5, IQCJ-SCHIP1, IQGAP3, IRAK1, IRAK2,
IRF1, ISG20L2, ITGA3, ITGA4, ITGA5, ITGB1, ITGB3BP, ITM2B, ITPRIP, IVD, JAG1, JAM3, JPT1, JPT2, KATNB1, KBTBD6, KCNF1, KCNG1, KCNH8, KCNMA1, KCNN4, KCTD17, KDELR2, KHDRBS3, KHSRP,
KIAA1217, KIF15, KIF18A, KIF18B, KIF20A, KIF20B, KIF22, KIF2C, KIF4A, KIFC1, KLF5, KLHL13, KLHL18, KLHL2, KLHL23, KLHL34, KMT5A, KNSTRN, KPNA2, KPNB1, KRABD3, KRT18, KRT80, KTN1, KYNU,
L2HGDH, LACTB2, LAMB1, LAPTM4B, LAPTM5, LARP4B, LARS1, LCMT2, LDHA, LDHB, LDLR, LDLRAD3, LEF1, LEO1, LETM1, LFNG, LGALS12, LIMCH1, LIMK1, LINGO2, LLPH, LMCD1, LMNB1, LMNB2, LOXL2,
LPCAT1, LPCAT4, LPL, LRFN1, LRFN5, LRIG3, LRP1B, LRP8, LRR1, LRRC15, LRRC20, LRRC59, LRRC61, LRRC8D, LSG1, LSM12, LSM4, LSM5, LSM6, LTBP3, LTV1, LYAR, LYSMD2, MACROH2A1, MAD2L1,
MAFK, MAGEC2, MAK16, MAMLD1, MANSC1, MAP1B, MAP2K1, MAP2K3, MAP3K4, MAP4, MAPK1IP1L, MAPK8IP1, MAPKAP1, MAPKAPK5, MAPRE1, MARK2, MARS2, MATCAP2, MCAM, MCL1, MCM10, MCM3, MCM4, MCM5, MCM6,
MCM7, MCM8, MCMBP, MCTS1, MCUR1, MDH2, MED19, MED22, MED30, MELK, MEN1, METAP1, METAP1D, METTL1, METTL13, METTL21A, METTL2B, MEX3A, MFAP2, MFF, MFN2, MFSD2A, MGAM, MGAT5B, MICAL2,
MICALL1, MICALL2, MIMS1, MINDY4, MIS18A, MKI67, MLF2, MLKL, MLLT11, MLLT3, MLXIPL, MMADHC, MMD, MMP2, MNS1, MOCOS, MORF4L2, MORN1, MPHOSPH10, MPLKIP, MRM2, MRPL16, MRPL17, MRPL23, MRPL3,
MRPL32, MRPL36, MRPL42, MRPL47, MRPL48, MRPL57, MRPL58, MRPS16, MRPS26, MRPS27, MRPS30, MRPS35, MRPS5, MRPS6, MSH2, MSH6, MSRA, MSRB3, MT1A, MT1E, MT2A, MTA2, MTAP, MTCH2, MTERF3,
MTFR1, MTFR2, MTHFD1, MTHFD1L, MTHFD2, MUSK, MX2, MXRA7, MXRA8, MYBBP1A, MYBL2, MYC, MYCBP2, MYEOV, MYH9, MYO19, NAA15, NAA80, NABP2, NACA, NACC1, NADK, NADK2, NAE1, NAP1L1,
NAP1L4, NARS1, NASP, NAT10, NBPF15, NCAPD2, NCAPD3, NCAPG, NCAPG2, NCAPH, NCBP2, NCKIPSD, NCS1, NDC1, NDC80, NDUFAF4, NDUFB6, NDUFS6, NECTIN1, NEDD9, NEIL3, NEK2, NES, NETO2, NF1,
NF2, NFE2L3, NFIB, NFIX, NFYB, NGFR, NHERF2, NHP2, NIBAN2, NIF3L1, NKRF, NKX2-5, NLRC5, NMD3, NME1, NOC2L, NOL11, NOL6, NOL7, NOLC1, NOP14, NOP16, NOP2, NOP56, NOP58,
NPAS2, NPM1, NPR2, NQO1, NR0B1, NR2F1, NREP, NRM, NRP1, NRP2, NSD2, NSMCE4A, NSUN2, NSUN5, NT5DC2, NT5E, NTHL1, NTNG2, NUBP2, NUCKS1, NUDCD1, NUDT15, NUDT5, NUF2, NUFIP1,
NUP155, NUP160, NUP188, NUP205, NUP35, NUP43, NUP62, NUP85, NUP98, NUS1, NUSAP1, OAF, OAT, ODF2, OGFOD1, OLA1, OPRD1, OR8J2, ORAI2, ORC6, ORMDL2, OSBP2, OSBPL10, OSBPL3, OSBPL6,
OSMR, OTOGL, OXCT1, P2RY1, P3H3, P3H4, P4HA1, PA2G4, PACSIN2, PACSIN3, PAICS, PAIP1, PAK1IP1, PALS2, PAPPA, PARP1, PARP12, PARP2, PARP4, PARP8, PAWR, PAXIP1, PBDC1, PBK, PCBP1,
PCBP2, PCDHB11, PCLAF, PCNA, PCNX3, PCOLCE, PDAP1, PDCD10, PDCD11, PDCD2, PDCD5, PDCD6, PDCL3, PDE1C, PDE4B, PDF, PDGFA, PDIA4, PDIA6, PDXP, PEG10, PERP, PES1, PET117, PFAS,
PFDN2, PFKFB3, PFKFB4, PFKP, PFN1, PFN2, PGAM4, PGAM5, PGK1, PGP, PHF10, PHF13, PHF19, PHF5A, PHGDH, PHKA2, PHLDA2, PIGW, PIM3, PITPNB, PITRM1, PKIA, PKM, PKMYT1, PKN1,
PLA2G4A, PLAUR, PLCE1, PLD6, PLEKHN1, PLIN2, PLIN4, PLK1, PLK4, PLOD1, PLP2, PLPP4, PLS1, PMAIP1, PMEPA1, PNO1, PNPO, PNPT1, POC1A, PODXL, POFUT1, POGLUT3, POLA1, POLA2, POLD1,
POLD2, POLD3, POLDIP2, POLE, POLE3, POLR1A, POLR1B, POLR1D, POLR1E, POLR1F, POLR1G, POLR2D, POLR3D, POLR3E, POLR3F, POLR3G, POLR3H, POLR3K, POMP, POP5, POPDC3, PORCN, POTEF, POU3F2, PPA1,
PPA2, PPIF, PPIL1, PPM1E, PPM1G, PPME1, PPP1CC, PPP1R14B, PPP1R18, PPP1R8, PPP2R1B, PPP2R2A, PPP2R5C, PPRC1, PPT1, PPY, PRC1, PRDX2, PRDX3, PRDX4, PRIM1, PRKAR2A, PRKAR2B, PRKCA, PRMT1,
PRMT2IP, PRMT3, PRMT5, PRMT6, PROCR, PRPF38A, PRPF38B, PRPF4, PRPS1L1, PRPS2, PRR11, PRRC2A, PRSS12, PRSS23, PSAT1, PSIP1, PSMA1, PSMA4, PSMA5, PSMB3, PSMC2, PSMC3IP, PSMD1, PSMD11, PSMD2,
PSMD3, PSME3, PSMG1, PSMG3, PSMG4, PSPH, PSRC1, PTBP1, PTDSS1, PTGER2, PTGES3, PTGFR, PTMA, PTP4A2, PTPMT1, PTPN2, PTPRE, PTPRF, PTRH2, PTS, PTTG1, PUM3, PUS1, PUS3, PUSL1,
PVR, PWP2, PXDN, PYCR3, PYM1, QNG1, QSOX2, RAB14, RAB31, RAB33B, RAB8A, RABEPK, RAC2, RACGAP1, RAD18, RAD21, RAD23B, RAD51, RAD51C, RAD54L, RAI1, RALA, RAN, RANBP1, RANBP6,
RAP1A, RARA, RARG, RASIP1, RASL10B, RAVER1, RBBP7, RBBP8, RBFA, RBFOX2, RBM12, RBM14-RBM4, RBM15, RBM15B, RBM17, RBM20, RBM22, RBM7, RBM8A, RBMXL1, RCAN1, RCC1, RCC2, RCCD1, RCL1,
RCN1, RECQL4, RELA, RELT, REPIN1, RFC2, RFC3, RFC4, RFC5, RFFL, RFK, RFX5, RGS16, RGS22, RHEB, RHNO1, RHOA, RHPN2, RILPL2, RIN2, RIOK1, RIOX2, RITA1, RNASE1, RNASEH2A,
RNASEH2B, RND3, RNF126, RNF145, RNF157, RNF26, RNF41, RNPS1, ROBO4, RPA3, RPAP3, RPF1, RPF2, RPL21, RPL39L, RPL5, RPL6, RPL7L1, RPP25, RPP38, RPP40, RPS25, RPS6KA1, RPS6KL1, RPSA,
RPTOR, RPUSD2, RRAD, RRAGA, RRM1, RRM2, RRP12, RRP15, RRP1B, RRP9, RRS1, RSAD1, RSL1D1, RSL24D1, RSU1, RTL10, RTL6, RTL8B, RTL9, RTN3, RUVBL1, RXRA, RXYLT1, S100A2, S100A4,
S100A6, S100A9, SAC3D1, SACK1D, SACK1G, SACS, SAMD1, SAPCD2, SCRN1, SDC1, SDHD, SDK1, SEC14L2, SEC14L3, SEC23B, SEC61G, SEH1L, SEL1L3, SELENOF, SEMA6B, SEPHS1, SERBP1, SERP1, SET, SETD1A,
SF3A1, SF3B2, SF3B4, SF3B6, SFRP1, SFT2D1, SFXN1, SFXN2, SH2B3, SH2D4A, SH3BP1, SH3D19, SH3GL1, SH3KBP1, SHCBP1, SHMT1, SIGMAR1, SINHCAF, SIPA1L3, SIX1, SKA2, SKA3, SLAIN1, SLBP, SLC12A8,
SLC16A1, SLC16A3, SLC16A9, SLC17A9, SLC19A1, SLC1A1, SLC1A3, SLC1A5, SLC20A1, SLC22A23, SLC25A10, SLC25A15, SLC25A19, SLC25A21, SLC25A22, SLC25A33, SLC25A37, SLC27A4, SLC2A1, SLC35C1, SLC35E4, SLC35F1, SLC35F2, SLC35G2, SLC37A4,
SLC39A14, SLC39A8, SLC43A3, SLC45A3, SLC5A6, SLC7A1, SLC7A5, SLC9B2, SLCO3A1, SLCO4A1, SLCO5A1, SLFN11, SMAD3, SMARCB1, SMARCC2, SMARCD1, SMARCE1, SMC1A, SMC3, SMC4, SMIM44, SMN2, SNRNP40, SNRPB, SNRPB2,
SNRPD2, SNRPD3, SNRPF, SNRPG, SNRPN, SNU13, SNW1, SNX24, SNX7, SOCS3, SORD, SOWAHC, SOX12, SOX2, SPA17, SPAG5, SPATA13, SPATS2L, SPC25, SPCS1, SPCS2, SPECC1L, SPESP1, SPINDOC, SPNS2,
SPOCD1, SPOCK1, SPRED1, SPRY2, SPTBN2, SRD5A1, SRF, SRFBP1, SRI, SRMS, SRP72, SRPK1, SRPRA, SRPX, SRPX2, SRRD, SRSF1, SRXN1, SSB, SSBP1, SSR1, SSRP1, SSX2IP, ST6GALNAC4, STARD3NL,
STARD7, STC2, STEAP3, STK17A, STK24, STK32B, STMP1, STOML2, STPG1, STRBP, STT3A, STX2, SUB1, SUGT1, SULF1, SULF2, SUMO2, SUN1, SUN2, SUPT16H, SURF4, SUV39H1, SUV39H2, SV2A, SYBU,
SYNCRIP, SYNGR2, SYNJ2, SYPL2, SYTL5, TAC4, TACC3, TADA1, TAF4, TAF5, TAF9, TAGLN2, TAPBP, TARS1, TBC1D8, TBPL1, TBXAS1, TCF19, TCF7, TCF7L1, TCF7L2, TCOF1, TCP1, TDRD1, TEAD4,
TEDC1, TENT4A, TEX2, TFAP4, TFCP2, TFDP1, TFPI, TFPI2, TGFA, TGFB1, TGFBI, THAP12, THOC3, THOC6, THOC7, THOP1, TICRR, TIFA, TIMCC, TIMELESS, TIMM21, TIMM23, TIMP3, TIMP4, TK1,
TKT, TLCD3A, TLE3, TLR6, TM4SF1, TM4SF19, TMA16, TMBIM6, TMED2, TMED4, TMEM106C, TMEM14B, TMEM154, TMEM158, TMEM169, TMEM171, TMEM181, TMEM201, TMEM218, TMEM243, TMEM244, TMEM248, TMEM258, TMEM69, TMEM97,
TMPO, TMPRSS5, TMTC4, TMX2, TMX4, TNFAIP2, TNFAIP8, TNFRSF10B, TNFRSF12A, TNFRSF1A, TNFRSF1B, TNNC1, TOMM40, TOMM5, TOP1, TOP2A, TOR3A, TOX2, TP53RK, TPBG, TPD52, TPGS2, TPI1, TPM3, TPM4,
TPST1, TPST2, TPX2, TRAF3, TRAP1, TRERF1, TRIB3, TRIM13, TRIM14, TRIM16, TRIM24, TRIM44, TRIM65, TRIM8, TRIP13, TRMT10C, TROAP, TRPS1, TSKU, TSLIG3B, TSPAN5, TSPYL1, TSR1, TTC17, TTF2,
TTK, TTL, TTLL12, TUBA1B, TUBA1C, TUBA4A, TUBB, TUBB4B, TUBD1, TUBG1, TUSC3, TUT1, TWIST1, TWNK, TXN2, TXNDC5, TXNL1, TXNL4A, TXNRD1, TYMS, UAP1, UBA1, UBA2, UBAP1, UBASH3B,
UBE2C, UBE2E3, UBE2H, UBE2I, UBE2J2, UBE2L3, UBE2M, UBE2N, UBE2R2, UBE2S, UBE2T, UBE3C, UBIAD1, UBL4A, UBQLN4, UCHL3, UCK2, UCN2, UCP2, UGT8, UHRF1, ULBP2, UMPS, UNG, UNK,
UPF2, UQCC2, UQCC3, URB2, USP1, USP13, USP14, USP32, USP36, USP42, UTP11, UTP18, UTP20, UTP3, UXS1, VAPA, VARS1, VBP1, VDAC1, VDAC3, VDR, VEGFA, VEGFC, VKORC1L1, VMA21,
VMP1, VPS37B, VPS72, VRK1, VSX1, WASF1, WBP11, WDHD1, WDR12, WDR3, WDR4, WDR5, WDR54, WDR6, WDR72, WDR74, WDR76, WDR77, WDR82, WDR89, WEE1, WNT10B, WNT7B, WRNIP1, WSB2,
WTAP, XPO5, XPO6, XPOT, XRCC2, XRCC3, XRCC5, XRCC6, XRN2, XTBD1, XXYLT1, YAE1, YBX1, YBX3, YDJC, YEATS4, YRDC, YWHAE, YWHAG, YWHAH, YWHAQ, YWHAZ, YY1, ZBTB12, ZBTB7A,
ZBTB9, ZC3H13, ZC3H15, ZC3H18, ZC3HAV1, ZDHHC14, ZDHHC5, ZIC2, ZMIZ2, ZMYND19, ZNF207, ZNF22, ZNF232, ZNF365, ZNF385A, ZNF398, ZNF469, ZNF511, ZNF521, ZNF639, ZNF660, ZNF664, ZNF680, ZNF706, ZNF740,
ZNF746, ZNF830, ZNF92, ZNRF3, ZWILCH, ZWINT, ZYX
